CPC008 A375 24H-dm-55-3 brd-k81592585-10.0
Homo sapiens, Enrichr library LINCS L1000 Chem Pert

Set type: genes differentially expressed after treatment with a drug or compound
Resource: https://clue.io/

Up-regulated or higher (59):
- ADA (adenosine deaminase)
- AP3D1 (adaptor related protein complex 3 subunit delta 1)
- APEH (acylaminoacyl-peptide hydrolase)
- APRT (adenine phosphoribosyltransferase)
- ARHGEF10 (Rho guanine nucleotide exchange factor 10)
- ART3 (ADP-ribosyltransferase 3 (inactive))
- ASAP2 (ArfGAP with SH3 domain, ankyrin repeat and PH domain 2)
- ASMTL (acetylserotonin O-methyltransferase like)
- ATP13A3 (ATPase 13A3)
- ATP6V0C (ATPase H+ transporting V0 subunit c)
- ATXN7L1 (ataxin 7 like 1)
- BATF (basic leucine zipper ATF-like transcription factor)
- BBS9 (Bardet-Biedl syndrome 9)
- BMP3 (bone morphogenetic protein 3)
- C1orf56 (chromosome 1 open reading frame 56)
- CACNG4 (calcium voltage-gated channel auxiliary subunit gamma 4)
- CACNG5 (calcium voltage-gated channel auxiliary subunit gamma 5)
- CASP6 (caspase 6)
- CAT (catalase)
- CBFA2T2 (CBFA2/RUNX1 partner transcriptional co-repressor 2)
- CD47 (CD47 molecule)
- CDC45 (cell division cycle 45)
- CDK1 (cyclin dependent kinase 1)
- CEP85 (centrosomal protein 85)
- COIL (coilin)
- CR2 (complement C3d receptor 2)
- DECR2 (2,4-dienoyl-CoA reductase 2)
- DNAJC9 (DnaJ heat shock protein family (Hsp40) member C9)
- DSG2 (desmoglein 2)
- ESD (esterase D)
- FGA (fibrinogen alpha chain)
- GABRA4 (gamma-aminobutyric acid type A receptor subunit alpha4)
- GHR (growth hormone receptor)
- GNL3L (G protein nucleolar 3 like)
- HCG4 (HLA complex group 4)
- IFT81 (intraflagellar transport 81)
- IGFBP2 (insulin like growth factor binding protein 2)
- IGHM (immunoglobulin heavy constant mu)
- IL17RB (interleukin 17 receptor B)
- IMPG1 (interphotoreceptor matrix proteoglycan 1)
- MAU2 (MAU2 sister chromatid cohesion factor)
- NCK2 (NCK adaptor protein 2)
- NR0B1 (nuclear receptor subfamily 0 group B member 1)
- NR0B2 (nuclear receptor subfamily 0 group B member 2)
- NRF1 (nuclear respiratory factor 1)
- PCLAF (PCNA clamp associated factor)
- PCMT1 (protein-L-isoaspartate (D-aspartate) O-methyltransferase)
- POU3F2 (POU class 3 homeobox 2)
- PPP6R1 (protein phosphatase 6 regulatory subunit 1)
- PTK2B (protein tyrosine kinase 2 beta)
- RENBP (renin binding protein)
- SERPINA6 (serpin family A member 6)
- SLC27A3 (solute carrier family 27 member 3)
- SMAD3 (SMAD family member 3)
- TDRD3 (tudor domain containing 3)
- TGFB2 (transforming growth factor beta 2)
- TSR3 (TSR3 ribosome maturation factor)
- VCL (vinculin)
- ZWILCH (zwilch kinetochore protein)

Down-regulated or lower (116):
CCL5, INPP1, ADI1, GART, INPP4A, NPEPL1, CD63, ENPP1, ARHGAP25, EWSR1, METRN, CLDN18, EPOR, DUSP4, BCAP29, REEP4, ATG9A, ALDH7A1, ADRB2, DCP1A, SMARCA4, CCDC33, ZNF362, CDK13, GRM2,
RAB11FIP2, IFI44L, CCHCR1, ZDHHC6, ASAP3, CREB3L1, BLVRA, AAK1, HGF, BIRC3, CCDC40, ANXA7, CISD1, ARIH1, CLDN15, MRPS16, PIN1, ADM, ARMH3, CRYGC, HMGCS1, OPLAH, CHEK1, ANO10, BMP10,
USP7, NPY, LSR, ANXA3, ADCY9, DCPS, DENR, CLCN7, SLC14A2, CRYGB, ZNF586, IMPDH1, ITCH, KBTBD2, LSM14A, RRP12, ATP2B1, RPL18, AKAP13, DCAF8, RPA1, DAPK2, GFI1B, APBA1, ARID4B,
GPD2, TNFRSF21, HMGCR, GYPA, MAPKAPK5, FBN1, CORO1A, DYRK1B, GDNF, RREB1, TMCO1, CYP51A1, PRAMEF11, EPAS1, CDC14B, CPN2, PIK3R3, FFAR2, E2F2, FAM184A, DMWD, PYGL, COLGALT2, MTCL1, EFCAB11,
TXNRD1, RXYLT1, GABRB3, CD58, MTMR1, ACAT2, NALF2, AKAP17A, ATPAF2, AASDHPPT, ANK2, RAB4A, C1orf35, EDEM1, SOX11, ABR
